RASSF4
Homo sapiens, Harmonizome dataset CM4AI KOLF21J CRISPRi Gene Perturbation Atlas

Ras association (RalGDS/AF-6) domain family member 4. The function of this gene has not yet been determined but may involve a role in tumor suppression. Alternative splicing of this gene results in several transcript variants; however, most of the variants have not been fully described. [provided by RefSeq, Jul 2008] (NCBI Entrez Gene Database, 83937)

Set type: gene perturbation
Association: gene-gene perturbation associations by differential expression of gene A following perturbation of gene B
Measurement: gene expression by RNA-seq

Increased expression (235):
AGTR1, BTLA, NOXO1, TMEM151A, NOD2, GSTM2, KCNJ9, KCNJ2, PAX9, PAX5, ADAMTS15, ATG9B, MAGEA4, CFAP74, NOTO, NPAP1, WDR87, HPCAL4, BTN1A1, KREMEN2, SPINK6, TXNDC8, BGLAP, APOA2, TUBB1,
CLEC14A, CSNK2A3, CHRNB4, CHRNB2, ITIH4, KCNU1, NMUR2, SLC10A6, PANO1, MRO, MEIKIN, RLN1, LBP, TAL2, C11orf87, POSTN, TRPV6, NOTUM, TDRD7, KCNE1, PSCA, DGKA, RNF17, LY6S, GNGT2,
NFIC, UNC93A, OPRM1, CAPN9, CATSPERT, MLN, SLC2A2, LMNTD2, EIF2S3B, STING1, PMIS2, DNAAF19, MAP2K5-DT, DUSP13B, LOC122526780, CTXND1, MINDY4B, TUBB8B, JAML, CCDC163, LMNTD1, RDH8, OR52E5, MEOX1, DAO,
EDAR, PCDHB15, GGT6, PCDHA1, IL36G, RS1, TAS2R30, UROC1, ADGRG1, SPDYC, C1QA, BEST3, SHC4, TAS1R2, SAMD10, BLNK, GTSF1, TSPO2, GMPR, FOXL1, POU3F3, BRDT, FAIM2, OR56A1, KCNA6,
ADORA1, ETNPPL, ARR3, CAMK2A, MYF6, ACOX2, ABCA12, C5AR2, CYBB, KRT17, CPO, INPP4B, GPR142, ZNF366, FBP1, TMEM204, KCNF1, KLK6, LYPD5, SAMD9, MAPKAPK5, EPHA10, VSTM1, OCM, INSM1,
CATIP, SFRP4, TSPAN16, EMP1, UBXN10, PCDHGA7, LMOD3, ALOXE3, ISLR, MS4A8, SOSTDC1, DAND5, CHST5, LRRC38, ARGFX, A1CF, CYGB, SLCO1C1, GCSAML, GOLGA8K, ZNF831, OPALIN, FKBP1C, POU5F2, PMS1,
LRRN4, KCTD16, LPA, GPRC5A, RNASEL, FSTL3, AQP10, GLT6D1, OPTC, IRX5, TM4SF19, APOL6, LOXL4, ASCL5, TSKS, KCNG3, RIPOR1, MRPS14, CAP2, GPAT3, ZNF800, GBGT1, EMC2, ELAVL2, DIPK1A,
EMP2, MARCHF2, NDRG2, GLRA1, MROH7, DEK, METTL2B, C1R, MMD2, NME5, L2HGDH, NME4, ZGPAT, ERCC8, SLC26A11, SNRPA, MLLT1, TMEM59, EBF4, MMACHC, RNASEH2A, POM121C, SRP54, PLAG1, C1orf74,
EFNB1, PLPPR4, C3orf49, MEIOB, DARS1, FANK1, SNRNP25, APBA3, FLRT1, SLX9, PMPCB, DNAJA1, RPL31, ZP3, SLC41A1, MRPL24, FMR1, COL25A1, AAMP, MRPL49, MRPS30, ACAP3, XKR8, ZFAND4, RNF213,
GPR108, HNRNPA3, SMARCA2, PBRM1, PHTF1, POLR3A, TLCD1, IFT52, MFAP3, MBD5

Decreased expression (141):
GUCY1B1, FABP6, ACSF2, IRF9, INA, BRF2, GPR18, PKLR, PTX3, ODAD4, CDH9, GPHRA, COL1A2, SENP8, ITPRID2, LRRC7, PUS7, KCNK13, CNTN3, TNFRSF11B, VSIG1, SPINT2, TRAF3IP3, DUSP9, NWD1,
FAM131C, HID1, PROKR2, INHBA, EPPIN, UPK3A, CDNF, DCDC2, IRF4, IFI6, CHD5, SPN, MPP4, TPPP, C3, PARP9, H3C14, MSR1, NTMT2, ZCCHC18, EMILIN3, ALDH1A2, ABCB5, GLRB, AMH,
GDPD3, CTSF, SERPINB8, SLC22A31, H4C4, HPCA, DENND2D, RAB33A, TEKT3, GRAMD2A, ANKRD37, C5orf22, ALDH1L1, CYP2C18, APBB3, TENT5C, SLC7A2, PRPSAP2, BCL11B, F2RL1, SH3PXD2A, TCF25, CDO1, GABRG3, HS1BP3,
ACMSD, CARD14, ERGIC2, PNMA8A, ZNF502, DSC3, CACNG6, SLC22A3, SMARCD1, NECAB1, E2F8, ATP8A1, PPFIA2, WWC1, KIF23, AKT1, POFUT2, ZNF551, LINGO2, TRIL, INO80B, VASH2, AGFG2, SPDYE16, DACT2,
RAB17, PINLYP, UGT3A1, PDK1, PHF20L1, POM121, U2AF2, POLH, NCAPH, ARRDC1, ATF7IP, TMEM220, TXNDC17, TINF2, TTLL6, SFXN5, IKBIP, IDO1, ZNF577, FBXO21, TCAF1, ZNG1C, DEF6, SORT1, SERPINH1,
SHROOM1, ZFP37, MYO15A, PCYOX1L, RCOR1, SHISA4, TM6SF1, PCDH9, HELZ, RICTOR, ANAPC1, ZNF22, ALKBH8, RYR2, USP48, MT1H
